Organism: Homo sapiens
Source: Enrichr library L1000 Kinase and GPCR Perturbations
Set type: genes differentially expressed after knockdown, knockout, mutation or overexpression of the named gene
Resource: https://clue.io/

Up-regulated or higher (300):
ACACB, ACAD10, ACSL6, ACTA2, ADI1, AFF2, AGAP2, AIP, AK2, AKAP3, ALK, AMN, AP4E1, APBA1, APBA3, APOBEC1, AQP4, AQR, AR, ARFIP2, ARK2N, ARSD, ASCL2, ASPHD1, ATG7,
ATR, BAD, BCL6, BMS1, BORCS8, CBLB, CCDC134, CCDC33, CCHCR1, CDKL5, CDKN2B, CEACAM4, CEBPG, CELF1, CEMP1, CEP152, CEP250, CFAP410, CMKLR1, CNTLN, COG5, COL4A5, COLQ, CPM, CT62,
CTSZ, CYLC1, CYP2A13, DAD1, DBH, DDX28, DDX4, DHDDS, DLG4, DNAI1, DNAJC10, DNASE2B, DPY19L1P1, DRD2, DTNA, DTX2, E2F2, ECPAS, EHMT2, ELK4, ENOX1, EPB41L4A, EPCIP, ERCC4, EXOSC5,
EYA3, EYA4, F2, FAM53B, FASLG, FGF7, FGF8, FHL3, FLJ20712, FMO6P, FOXO4, FRAS1, FUT2, FYCO1, GABARAPL3, GABRA3, GABRG3, GART, GCN1, GIPR, GLI3, GLRX3, GMPPA, GNL3LP1, GPBP1L1,
GPR37L1, GRB10, GRIA2, GSTM1, GSTM2, GUCA1B, H2BC13, H2BC7, H3C6, HAND2-AS1, HAPLN1, HEXA-AS1, HIF1AN, HLA-A, HLCS, HMGXB3, HNRNPR, HNRNPUL1, HOXA5, HOXA6, ICA1, IDS, IGHG1, IGSF9B, IKBKE,
IL11, IL21, IL24, INSL3, KAT8, KBTBD11, KCNC4, KCNMA1, KIR2DL1, KLF7, KLRK1, KRR1, KRT35, LANCL1, LGALS13, LGALS2, LIF, LINC02249, LMX1B, LOC100131510, LOC100294145, LOC257152, LOC339290, LOC440792, LPIN1,
LTC4S, MAOA, MAP3K13, MAP3K19, MAPK3, MAPKAPK5-AS1, MAPT, MAS1, MBOAT7, MGAT5, MGC2752, MKLN1, MLXIPL, MMP3, MOCS3, MRPL58, MRPS12, MTMR1, MTMR3, MUC6, MVD, MZF1, NAA50, NABP2, NELL1,
NKAIN1, NOX3, NTSR1, OR12D2, OR7A17, OR7A5, OSBP, P2RX2, PBX2, PCDHA3, PCDHGA11, PDCD1, PDCD11, PDCD1LG2, PDPR, PIN1, PKIG, PLA2G2E, PLEKHH3, POLR2C, POU2F1, PPFIBP2, PPP2R2B, PRCP, PRDM13,
PRDM8, PRG4, PRKAG2, PRPF4, PRPS1L1, PSAP, PSMB1, PSPN, PTPN12, PVT1, PYCR3, QSER1, RAB3IL1, RAB6A, RAC1, RARB, RCAN1, REG1CP, RFC1, RFPL3S, RFXAP, RNF39, RPAIN, RPAP1, RPL13,
RPL32, RPS21, RPS23, RTEL1, RUNX1, SBNO2, SCD5, SEC24D, SEMA4F, SGTA, SHOX, SIGLEC8, SLC18A3, SLC22A2, SLC38A12, SLC4A7, SLC5A7, SMOX, SNRNP200, SNX29P2, SORBS1, SOX5, SPACA1, SPAG11B, SPP1,
SUSD6, SYN3, TBC1D19, TBC1D22B, TBL3, TICAM1, TIMM10B, TLR1, TMBIM1, TMED2, TMEM160, TMEM186, TMEM223, TMEM47, TMPRSS11D, TMPRSS5, TONSL, TRAF2, TRBC2, TRIM68, TRIT1, TTC21B, TTLL1, TWNK, TXNL4B,
UBE2N, UBE3B, ULBP1, UTP14A, VPS33A, VRK3, VWA5A, WDR25, WDR5B, WDR77, WSCD2, YIF1B, ZBTB39, ZBTB48, ZBTB7B, ZIC4, ZNF205, ZNF212, ZNF286A, ZNF343, ZNF460, ZNF778, ZNF79, ZNF814, ZNHIT2

Down-regulated or lower (300):
ABCC2 ACAP2 ACKR5 ACSM3 ACTR8 ADGRA2 ANAPC2 ANKRD36BP2 ANKS1B APOBEC3B ARID4B ARL2BP ARSF ATAD2B ATF1 ATP6V0D1 AVPR2 BCO1 BIRC7 BLZF1 C14orf93 CACNA1I CASKIN2 CCNB1 CD3E
CD40LG CD58 CD5L CD83 CDK19 CDK5R2 CDKN2A-AS1 CEACAM3 CEMIP2 CEP162 CFAP74 CHRNA10 CHRNE CKAP2 CKLF COL17A1 COQ4 COQ8B CPTP CRISP1 CRYBA2 CRYBB2 CRYZL1 CTAGE9 CTRC
CUTA CYP7B1 DGKE DLD DLGAP1 DPF3 DPP8 DRC4 DTNB DUX4L8 E2F1 EDAR EDDM3A EFR3B EIF2B4 EIF5 EMC7 EOGT EPHA1 FABP2 FAM13A FANCL FBXL6 FBXO4 FOS
FOXN2 FSCN3 FUBP3 GALT GARNL3 GATB GDF2 GEMIN8 GFER GFRA2 GJA9 GLRA2 GNAQ GNB1L GP6 GPC5 GPR32 GPX5 GRIN2D GRM1 GSAP GSDMB GSTK1 GSTT4 H2AC15
H2AX HDAC11 HDGFL3 HERC1 HERC3 HGSNAT HIP1R HLA-DMB HLA-DOA HNRNPH3 HYMAI IFNA2 IFNA6 IKZF2 IL13RA1 IL36A INF2 INPP5E INPP5J ITGA3 ITGAM KCNA3 KCND1 KCNIP2 KIF25
KIFC3 KIN KLF8 KPNA1 KRCC1 KRT2 KRT3 KRT32 KRT76 LARP1 LAS1L LCAT LINC00342 LINC01711 LLGL1 LOC100287590 LOC145678 LOC647070 LORICRIN LPAR2 LTK LY6G6E MADCAM1 MAIP1 MAP2K5
MBD4 MCAM MEGF6 METTL2B MPC2 MRPL22 MRPS16 MSI1 MSRA MSRB1 MYL7 NAA38 NBPF10 NCBP3 NCOA6 NDUFA2 NDUFA6 NDUFB4 NEURL1 NGB NLGN4Y NOL10 NPR2 NR2F6 NRIP2
NUP153 OBP2A OCLM ODAD2 OGDH OGFOD3 OR52A1 OR5I1 OXR1 P3H1 P4HB PAGE1 PCDHB13 PCDHB3 PDK2 PDZRN4 PEX14 PFDN1 PHIP PIH1D1 PIWIL2 PKD2L2 PLAC1 PLAC4 PLOD3
PMM1 POLD3 POPDC2 POU6F1 PPIP5K2 PPP2R3B PRR34 PSG9 PSMA2 PSTPIP2 PTPA RAB40B RAD51D RCVRN REL REPIN1 RIBC2 RMI1 RPL10 RPS24 RPS3 RRH RSU1 S100A5 S100PBP
SCARF1 SCGB1A1 SCIN SCN11A SDK2 SENP5 SEPTIN6 SLC25A20 SLC52A1 SLC6A11 SMAP1 SMARCD1 SNTG2 SOAT2 ST20 STAMBPL1 SULT1E1 SULT2A1 SYNC TCP10L3 TEX10 TFEB THAP1 TINAGL1 TM2D1
TMED5 TMEM121 TMEM14A TMEM80 TNK1 TP53AIP1 TRAF6 TRAPPC2 TRIM52 TRMT2B TRMT9B TRPM3 TSKU TSPAN15 TSSK1B TTC9 TTLL3 TTLL5 TUBB1 TULP1 TWF1 UBE2A UBXN2B UCP3 UNC50
UPF3B UQCRB URGCP USP33 USP34 USP49 UTF1 UXS1 VPS28 WNT16 WRN XPNPEP1 XRCC3 ZBP1 ZBTB7C ZCCHC8 ZKSCAN7 ZMYM4 ZNF254 ZNF32 ZNF41 ZNF43 ZNF492 ZNF821 ZSCAN12

Gene list: LPHN2 knockdown 96h HT29
